# SELENON

Organism: Homo sapiens
Source: CM4AI KOLF21J CRISPRi Gene Perturbation Atlas, Harmonizome

Up-regulated genes (240):
ABCC9, ABHD1, ACE2, ACKR5, ACVRL1, ADAM12, ADAM20, ADH1A, ADTRP, ANKRD22, ANKRD33, ANXA10, APOBEC3A, APOC2, ARHGAP31, ARL13B, ARSJ, ARX, ASIC3, ASPA, ATG12, ATOH7, ATP6V0D2, AVPR1B, BDH1,
BHMT2, BNC2, BPIFC, BRD3, C12orf76, C15orf62, C17orf107, C18orf63, CABCOCO1, CASP4, CATIP, CCDC134, CCDC160, CCDC9B, CCL20, CCL3L3, CCNB3, CCNK, CCNY, CD8A, CDC37, CDK9, CER1, CFAP184, CFAP97D2,
COX6A2, CPA2, CPB2, CSE1L, CST4, CTXN2, CTXND1, CYP2A6, DIPK1C, DMRTC1, DNAJC7, DNASE2B, DPRX, DUSP8, DYDC1, EDN2, EIF2AK2, EIF3CL, ELANE, ERAP2, ERICH4, F7, FAIM2, FAM13B, FAM221B,
FAM240A, FAM90A11, FBN2, FBXO47, FCER1G, FOXD1, FOXP3, FSCN2, GABRG1, GALR2, GATA1, GJA9, GJB4, GMFG, GNGT2, GOLGA8H, GOLGB1, GPRASP3, GRIA2, GSTT2B, GUCY2D, HDAC10, HDHD2, HEPACAM, HES2,
HES5, HNF1B, IARS2, IFITM10, IGIP, IL20, IL2RB, IRX4, ISLR2, ITGA11, ITGB2, KCNK4, KRT222, KRT80, LCNL1, LMOD2, LOC102724877, LORICRIN, LRP5, LRRC24, LRRC70, LYZL1, MR1, MRPL24, MRPL43,
MS4A15, MSC, MTNR1B, MUC16, NANOS3, NDFIP2, NDUFB6, NECAB3, NHLRC1, NIPAL4, NKAPL, NKX6-2, NLRP6, NNMT, NOTO, NUTM2D, NUTM2F, NUTM2G, NXPH3, OPRK1, OPTC, OR56B4, OTUD6A, P2RX3, P2RX4,
PAPPA, PCDHGB1, PDZD9, PENK, PEX2, PF4V1, PFKP, PGC, PKP1, PLA2G2C, PLA2G5, PLCD4, PLEKHS1, PLGLB2, POF1B, POR, POU3F2, PRAG1, PSMD2, PTGER2, PTGS1, RASL10B, RBBP8NL, RCVRN, REELD1,
REEP2, REPS1, RGN, RGS11, RLIG1, RNASE6, RNF39, RP1, RSPH10B, RSPH10B2, RTL9, SAMD4A, SCG2, SDR9C7, SEMA3G, SEZ6L2, SFTA2, SH2D4B, SLC22A13, SLC23A3, SLC2A2, SLC44A2, SLC6A3, SLC7A9, SLCO1C1,
SLITRK3, SLITRK6, SMIM42, SMLR1, SMPX, SNRNP200, SOHLH1, SP140, SPANXA1, SPATA31F1, SPDYE10, SPINK14, SPMIP3, SULT2A1, SUN3, SYT5, TACR2, TCAF2, TCHH, THBD, TIMD4, TJAP1, TM4SF19, TMA7B, TMEM156,
TMF1, TNFRSF13C, TNS4, TP53I3, TUBA3D, TYR, UBQLN3, ULBP3, USP21, VWF, WDR87, WFDC1, WFDC10A, ZNF467, ZNF705A
